CPC017 MCF7 24H-mibefradil dihydrochloride-10.0
Homo sapiens, Enrichr library LINCS L1000 Chem Pert

Set type: genes differentially expressed after treatment with a drug or compound
Resource: https://clue.io/

Up-regulated or higher (60):
BHLHE40 PTK2B ARPC2 NOTCH1 ARHGAP35 HUS1 BET1 CRISP1 FAM149B1 EPS15 PLEKHH3 ASRGL1 IGF1R CEP76 LAX1 FRS2 AKR1C3 EHD2 CHRDL1 DPT APOE ZWINT CYLD AKR1C2 ANKRA2
CFH PROS1 ARHGEF3 EDEM1 DNMT3L CACNG5 CPD CXCR5 L1CAM RPS6KB1 GHR AMACR HLTF IGKC KRIT1 HLF ADH5 PGAM1 ARID4B LMO4 CLPX CA14 PRAF2 AOX1 SDHAF3
GAPDH CDC20 MVB12B IL22RA1 DLGAP4 COTL1 LSM14A ACOT9 ATP2B1 GJD2

Down-regulated or lower (32):
- ACTB (actin beta)
- AMD1 (adenosylmethionine decarboxylase 1)
- ASB1 (ankyrin repeat and SOCS box containing 1)
- ATP8B4 (ATPase phospholipid transporting 8B4 (putative))
- BLK (BLK proto-oncogene, Src family tyrosine kinase)
- C2CD2 (C2 calcium dependent domain containing 2)
- CD47 (CD47 molecule)
- CES3 (carboxylesterase 3)
- CHI3L1 (chitinase 3 like 1)
- DAXX (death domain associated protein)
- DEGS1 (delta 4-desaturase, sphingolipid 1)
- DUSP3 (dual specificity phosphatase 3)
- DUSP4 (dual specificity phosphatase 4)
- EFCAB14 (EF-hand calcium binding domain 14)
- FERMT2 (FERM domain containing kindlin 2)
- FXYD3 (FXYD domain containing ion transport regulator 3)
- GATA3 (GATA binding protein 3)
- GFI1B (growth factor independent 1B transcriptional repressor)
- GRK3 (G protein-coupled receptor kinase 3)
- GTF2A1 (general transcription factor IIA subunit 1)
- H2BC5 (H2B clustered histone 5)
- HAMP (hepcidin antimicrobial peptide)
- HROB (homologous recombination factor with OB-fold)
- KNOP1 (lysine rich nucleolar protein 1)
- MYL9 (myosin light chain 9)
- OXCT1 (3-oxoacid CoA-transferase 1)
- PDE4DIP (phosphodiesterase 4D interacting protein)
- RPN1 (ribophorin I)
- STAT5B (signal transducer and activator of transcription 5B)
- TFDP1 (transcription factor Dp-1)
- TIMM17B (translocase of inner mitochondrial membrane 17B)
- ZNF862 (zinc finger protein 862)
